# Tagger Swiss Army Knife GSE123420 4

Organism: Mus musculus
Source: Enrichr library RNAseq Automatic GEO Signatures Mouse
Set type: genes differentially expressed between conditions of a GEO RNA-seq study

Up-regulated or higher (250):
Satb1 Stt3b Cdkl5 Tenm1 Scn2a Itfg2 Top2b Nat8f5 Rgs7bp Atf7ip Enpp1 Xkr4 Zyg11b Slc6a20a Arid2 Adgrb3 Togaram1 Gcnt1 Lonrf2 Taok1 Gm9762 Matr3 Ago2 Fem1b Exph5
Gjb2 Pam16l Ctnnb1 Nlgn1 Gspt1 Prr14l Tm9sf2 Ccdc186 Tpp2 Slc22a8 Nol11 Cul4b Setd7 Tmem245 Tet1 Lars2 Pip5k1b Oxr1 Ythdf2 Nrxn3 Syt4 Dcn Abca5 Rnf150 Ipo7
Nbea Stag1 Ccnt1 Sgip1 Dsc3 Sos1 Bbx Gm7507 Ripor2 Dcp2 Plcb4 Grin2b Kit Nedd4 Btbd3 Scaper F5 Angpt1 Zmym2 Cadps2 Copb2 Gria3 Usp47 Pam Cemip2
Ablim1 Igf2 Gatad2b Rev3l Ddx3x Marchf6 Gad1 Ube4b Dclk1 Gm5281 Zbtb46 Gfap Rprd2 Med14 Trhde Pola1 Rif1 Pakap Shprh H2-Q1 Pde4d Nf1 Celf2 Chm Gm28557
Erc2 Cnksr2 Ecd Ninj2 Lpp Prdm2 Stt3a Wnk1 Nedd4l Kif2a Ftl1-ps1 Tspan11 Btg3 Acsl1 Pdpr Cp Trak2 Ncoa4-ps Slc6a13 Rapgef2 Gabrb1 Cbll1 Eif4a-ps4 Aldh1a2 Lats1
Abl2 Smarca5 Ipo5 Nfib Prkg2 Oxct1 Pou2f1 Adam10 Ston1 Dennd5b Dusp18 Stxbp5 Spred1 Phactr2 Ankrd17 Kcnj13 Klf7 Sorl1 Thrap3 Shisa6 Tnik Slc4a1ap Arfgef1 Supt16 Chl1
Tnrc6b Psd3 Ide Srr Nr2c2 Dlg2 Akt3 Akap11 Etv1 Brd10 Acp2 Opa1 Cltc Sp4 Unc5c Ankle2 Itih2 Zdhhc15 Fam234b Tfdp2 Dld Stox2 Smc3 Wdr11 Pcyox1
Usp9x Gm5913 Capn6 Kdm5b Rrm1 Slc35e2 Scaf8 Hmgcr Prpf8 Syn2 Zfp292 Klhl24 Atp13a3 Smu1 Cntn6 Ubr3 2210408I21Rik Rb1 Colec12 Cul2 Vps35 Arhgap26 Ube3c Lrrn3 Rab11fip2
Hif1a Cntn4 Ireb2 Gtf3c3 Prkar2a Hrh1 Gje1 Aak1 Abi2 D430041D05Rik Gnai3 Psmd6 Cdh1 Ppp2r2a Spry3 Nav3 Fzd3 Sos2 Pcdhga4 Hcfc2 Nup153 Virma Reln Sv2b Adam22
Aff4 Clu Jmy Pcca Polr2b Gpc4 Ift81 Tcaf1 Slc4a10 Usp46 Camk2d Neto1 Gm15501 Trim33 Nhsl2 Rcor1 Utp20 Plxnc1 Kl Kpna1 Cnot1 Ogn Gm14117 Mios Gsk3b

Down-regulated or lower (250):
Mt1, Arhgap22, Pcyox1l, Sys1, Thrsp, Nppc, Pdf, Fam174c, Apoc1, Rasgrp2, Ddt, Fkbp1b, Brsk1, Mtln, Tmem240, Rplp1, Rps4l, H2-D1, Grap, Stac2, Rps5, Mbd3, Ctnnbip1, Podxl2, Mcf2l,
Znhit1, Fsd1, Polr2e, Shkbp1, Shd, Pdlim2, Spr-ps1, Zfyve21, Kifc2, Akt1, Nrsn1, Arl6ip4, Ndufs6, Cfap90, Selenow, Ddn, Ankrd23, Acaa1a, Drap1, Pam16, Pafah1b3, Rita1, Sfi1, Scrn2, Rps12,
Hhatl, Rhov, Scn1b, Csnk1g2, Jsrp1, Scrib, Adap1, Limk1, Pacsin3, Palm, Cabp7, Rnd2, Ppp1r9b, Rps13, Zfp428, Chst12, Arhgdig, Ankrd9, Adamtsl5, Arrdc2, Hdac11, Chchd10, Rgs11, Nr1h2, Marchf2,
Rpl23a, Mea1, Rps21, Rtl8b, Khk, Metrn, Smim45, Rps9, Rell2, Snrnp70, Kank3, Bola2, Tssc4, Mrpl12, Pip5kl1, Fam32a, Esrra, Nudc, Klf15, Cygb, Tmem191, Gm38393, Fkbp11, Ndufa13, Mrpl18,
Pgs1, Antkmt, Uqcr10, Egfl7, Slc25a18, Gm12918, Gm12671, Stx4a, Mpst, Myh6, Card10, Mgat1, Slc25a10, Gpd1, Ring1, Aip, Nat8f2, Smtn, Rps15, Mt2, Gm8108, Myh7, Nyap1, Polr2f, Phactr3,
Ccdc124, Gm14017, Zfp523, Myh14, Enho, Arhgap27, Usp50, Gm13882, Ctu2, Dohh, Fmc1, Ucp3, Hmga1, Nat8l, BC064078, Tcap, Fbxo2, Pisd-ps1, Aldh3a1, Trappc6a, B3gat3, Kctd17, Ccdc92, Erp29, Tspan17,
Mvk, Evl, CYHR1, Rpsa, Fam193b, Mid1ip1, Acyp1, Lrrc45, Stard10, Rps8, Smdt1, Lemd2, Gm10709, Tnk2, Ndufb7, Haghl, Ndufa2, Rps7, Gm10359, Myh7b, Tab1, Msrb2, Fndc4, BC049715, AC152063.15,
Prdx5, Kifc3, Nkain4, Nsmf, Tomm34, Fkbp2, Rasl10b, Pfdn1, Usf2, Rom1, Gm8730, Whr1, Guk1, Meis3, Atp6v1f, Lamtor4, Cend1, Cenpb, Nme2, Sema7a, Gtf3a, Mvd, Rpl3-ps1, Mt3, Unc119,
Gm10146, Panx2, Klc4, Neu1, Zswim9, Ptpn5, Slc35e4, Hapln2, Etfb, Iglon5, Ddit3, Gm13841, Ccdc12, Ehbp1l1, Elob, Use1, Mdk, Csrp1, Bicdl1, Ilrun, Diras1, Gtpbp6, Cadm4, Ccdc9, Rps26,
Abcb9, Uqcc3, Kif1c, Fastk, Frs3, Ifitm10, Gm8210, Tpd52l1, Yju2, Psmb10, Ppp2r3d, Dot1l, Efhd2, S100a1, Clec2l, Calm3, Dok3, B330016D10Rik, Jdp2, G0s2, Dgcr6, Pex14, Opn4, Rps29, Cox6a1

Study: GSE123420
